JMJD1C
Homo sapiens, Harmonizome dataset CM4AI KOLF21J CRISPRi Gene Perturbation Atlas

jumonji domain containing 1C.  (NCBI Entrez Gene Database, 221037)

Set type: gene perturbation
Association: gene-gene perturbation associations by differential expression of gene A following perturbation of gene B
Measurement: gene expression by RNA-seq

Increased expression (251):
SLC25A45, CMTM5, KLLN, SLC22A16, TLR5, KCNJ15, TMEM132D, OR2A42, ABCB11, PGBDF, CPA2, GH2, OSR2, SCIMP, C1orf162, DMRT1, LANCL3, ZC3H11C, PGBD4, FZD1, GSTT2, FAM181B, PRDM1, LILRB3, PPDPFL,
H2BC1, DAW1, BTBD19, CYP2E1, CELF3, GLYAT, UGT1A8, CD163, TNFSF15, TBX15, TCHH, IL22RA1, SLC35G6, AKR1C2, WNT3A, MGAM2, THPO, RFPL2, GPR33, ZNF556, DPEP2, LCN15, CRH, SYCE3, FAM216B,
BMP3, SLC39A12, SFTPB, ADAMTSL2, POSTN, DAPP1, PAX5, TBR1, SLC37A2, ASB12, OLFM4, TUBB8, LYNX1, SP7, PAX2, LY6S, FOXN4, C20orf202, APOBEC3H, TMPRSS4, DOK7, XKR3, GRAP, MYL10, UGT2B4,
ZNF705D, FIMP1, ALX4, FAM240C, C8orf90, PRRT1B, SMIM45, CTXND1, POU2AF2, CCDC197, CBLIF, AVPR1A, PROP1, PMP22, FRK, STARD6, SLC22A10, P2RY2, TAS2R5, COL19A1, NTRK2, PIGR, HRH1, SLC5A9, NPAP1,
CTRC, LOC390937, ACOT4, OOSP1, CLEC17A, PGLYRP1, EXOC3L1, PIWIL1, IL6, DAO, DEFB1, PCDHB12, NKX2-6, ZNF208, CAMK2A, COL17A1, DBX2, EGR2, PRR15L, SPATA9, NUTM2A, LRRC15, CXCR2, FADS6, CMPK2,
FGF16, CYP2C19, KCNJ16, WFDC10A, ITPKA, ANKRD53, CETP, IL40, DMTN, TSPAN32, PTGIR, NIPAL4, HKDC1, C16orf78, CXCR6, SYNE3, GPR12, DNAH10, NPBWR1, RANBP3L, CCDC154, CGB7, FAM209A, NGB, CIDEA,
MAGEB17, LYL1, TRPM5, HMX3, NLRP7, SERPINB2, BHMT, CD33, WFDC13, CLEC18B, LHX6, PLA2G5, PNLDC1, GRIFIN, CFH, GAD2, KMO, ABCA4, WFIKKN2, SERPINC1, SLC38A3, NT5C1B, CRHBP, OR2H1, GRAP2,
SSX5, TAS2R43, SLC51B, OR13G1, ANGPTL3, BANF2, SHISA3, PADI1, COL6A6, SLC22A1, DDX31, CRHR2, PNMA6A, IQSEC1, EPB41L3, WHR1, IDO2, ZBED3, RTL8C, PCDHGA12, USP54, MEX3D, USP11, ZSCAN23, RSPH9,
ADPRH, FBXL22, REM2, CFAP54, DNAH12, CA9, ZNF660-ZNF197, SSRP1, CRLS1, RAB40B, ERBIN, OSBPL7, ERICH2, SEMA6B, GSDMB, SKI, L3MBTL1, LYPD1, SKIC2, PACS1, RP1L1, PARP15, MPG, TAOK2, SPPL3,
SLC36A1, MVB12A, MTMR11, PARS2, GPR173, UGT3A1, MELK, ZSWIM6, ZMYND12, RAPGEF6, POLR2D, SENP1, ANKRD36, TCF3, ASCC1, CARD14, MUC12, MCM9, KDM8, UNC79, CD151, CDC50B, COQ7, TRIM11, ADRM1,
ISM1

Decreased expression (108):
- NCMAP (non-compact myelin associated protein)
- BGN (biglycan)
- GDPD4 (glycerophosphodiester phosphodiesterase domain containing 4)
- LIF (LIF interleukin 6 family cytokine)
- ADAM32 (ADAM metallopeptidase domain 32)
- TFF3 (trefoil factor 3)
- PDZRN4 (PDZ domain containing ring finger 4)
- CD96 (CD96 molecule)
- CD1D (CD1d molecule)
- CRYBB3 (crystallin beta B3)
- SPHKAP (SPHK1 interactor, AKAP domain containing)
- LRRC55 (leucine rich repeat containing 55)
- GGN (gametogenetin)
- ADAMTSL4 (ADAMTS like 4)
- RGS11 (regulator of G protein signaling 11)
- RFPL3 (ret finger protein like 3)
- SIAH3 (siah E3 ubiquitin protein ligase family member 3)
- ILDR2 (immunoglobulin like domain containing receptor 2)
- BHLHA15 (basic helix-loop-helix family member a15)
- ZNF835 (zinc finger protein 835)
- ZNF524 (zinc finger protein 524)
- PLCZ1 (phospholipase C zeta 1)
- MPPED1 (metallophosphoesterase domain containing 1)
- GLIPR1L2 (GLIPR1 like 2)
- GPER1 (G protein-coupled estrogen receptor 1)
- CYP3A7 (cytochrome P450 family 3 subfamily A member 7)
- B4GALNT1 (beta-1,4-N-acetyl-galactosaminyltransferase 1)
- SLCO1C1 (solute carrier organic anion transporter family member 1C1)
- EPHA10 (EPH receptor A10)
- HAS1 (hyaluronan synthase 1)
- MKKS (MKKS centrosomal shuttling protein)
- GSK3A (glycogen synthase kinase 3 alpha)
- MFSD6 (major facilitator superfamily domain containing 6)
- AKR7A2 (aldo-keto reductase family 7 member A2)
- RSL1D1 (ribosomal L1 domain containing 1)
- RGL4 (ral guanine nucleotide dissociation stimulator like 4)
- SERF1A (small EDRK-rich factor 1A)
- WSCD2 (WSC domain sialate O sulfotransferase 2)
- ZNF233 (zinc finger protein 233)
- SEZ6 (seizure related 6 homolog)
- RAD21L1 (RAD21 cohesin complex component like 1)
- TEKT3 (tektin 3)
- EHBP1L1 (EH domain binding protein 1 like 1)
- SERTAD1 (SERTA domain containing 1)
- ATP5MF (ATP synthase membrane subunit f)
- SNX13 (sorting nexin 13)
- TMTC2 (transmembrane O-mannosyltransferase targeting cadherins 2)
- XPNPEP1 (X-prolyl aminopeptidase 1)
- CREM (cAMP responsive element modulator)
- RPS15A (ribosomal protein S15a)
- CPLX2 (complexin 2)
- ETFBKMT (electron transfer flavoprotein subunit beta lysine methyltransferase)
- NOL4L (nucleolar protein 4 like)
- DRC8 (dynein regulatory complex subunit 8)
- MTSS2 (MTSS I-BAR domain containing 2)
- CALM1 (calmodulin 1)
- PSMC2 (proteasome 26S subunit, ATPase 2)
- PGAM2 (phosphoglycerate mutase 2)
- LDHD (lactate dehydrogenase D)
- CKAP4 (cytoskeleton associated protein 4)
- ZNF529 (zinc finger protein 529)
- FAF1 (Fas associated factor 1)
- CDK3 (cyclin dependent kinase 3)
- ACP7 (acid phosphatase 7, tartrate resistant (putative))
- CPZ (carboxypeptidase Z)
- RECK (reversion inducing cysteine rich protein with kazal motifs)
- IFFO2 (intermediate filament family orphan 2)
- SPRYD3 (SPRY domain containing 3)
- HSPB6 (heat shock protein family B (small) member 6)
- SPMIP2 (sperm microtubule inner protein 2)
- LAPTM4A (lysosomal protein transmembrane 4 alpha)
- ASGR1 (asialoglycoprotein receptor 1)
- SPDL1 (spindle apparatus coiled-coil protein 1)
- UBL5 (ubiquitin like 5)
- ADCY7 (adenylate cyclase 7)
- SLC26A3 (solute carrier family 26 member 3)
- CNMD (chondromodulin)
- PEBP4 (phosphatidylethanolamine binding protein 4)
- ASAH1 (N-acylsphingosine amidohydrolase 1)
- KIF20B (kinesin family member 20B)
- BUD23 (BUD23 rRNA methyltransferase and ribosome maturation factor)
- HMGXB4 (HMG-box containing 4)
- COASY (Coenzyme A synthase)
- DNAAF5 (dynein axonemal assembly factor 5)
- DTL (denticleless E3 ubiquitin protein ligase adapter)
- RAB7A (RAB7A, member RAS oncogene family)
- TIMM8B (translocase of inner mitochondrial membrane 8 homolog B)
- NUDT14 (nudix hydrolase 14)
- SIN3B (SIN3 transcription regulator family member B)
- ZMAT4 (zinc finger matrin-type 4)
- RSU1 (Ras suppressor protein 1)
- ETV6 (ETS variant transcription factor 6)
- DHX38 (DEAH-box helicase 38)
- LRRC4B (leucine rich repeat containing 4B)
- URGCP (upregulator of cell proliferation)
- RPL22 (ribosomal protein L22)
- TOP1 (DNA topoisomerase I)
- TTC27 (tetratricopeptide repeat domain 27)
- MEGF6 (multiple EGF like domains 6)
- TMEM17 (transmembrane protein 17)
- RABGAP1 (RAB GTPase activating protein 1)
- LPCAT1 (lysophosphatidylcholine acyltransferase 1)
- DACT2 (dishevelled binding antagonist of beta catenin 2)
- ATP1A2 (ATPase Na+/K+ transporting subunit alpha 2)
- ERMP1 (endoplasmic reticulum metallopeptidase 1)
- LIMS1 (LIM zinc finger domain containing 1)
- CSNK1G2 (casein kinase 1 gamma 2)
- PIM2 (Pim-2 proto-oncogene, serine/threonine kinase)
